GATA6 KO MOUSE GSE11165 CREEDSID GENE 1165
Mus musculus, Enrichr library TF Perturbations Followed by Expression

Study: GSE11165
Set type: genes differentially expressed after knockdown, knockout, mutation or overexpression of the named gene
Resource: http://www.ncbi.nlm.nih.gov/geo/

Up-regulated or higher (226):
Ctsh Lcn2 Eif3i Atp5f1e G0s2 Rps13 Fnta Dpy30 Mrpl32 Klhl9 Acot1 Il18r1 Lypd2 Lamtor5 Cstb Btg1 Cd36 Sptssa Fxyd3 Bcam Cyb5a Rpl10 Npc2 Gyg1 Rps15a
Ndufb11 Scgb3a2 Id1 Anxa2 Dmkn Rpl6 Bsg Me1 Mien1 Pgk1 Nrep Ndufa1 Selenbp1 Phlda1 Hmgn3 Foxa1 Ldha Ltbp3 Ppp1r3c Timm8b Srp14 Fkbp9 MT2A Eci1 Spint2
Eif4a2 Tsc22d1 Mbnl1 Pygb Rpl23 Higd2a Il5 Mgst1 Paics Gapdh Avpi1 Mrpl24 Paip2 Rpl35a Pon3 Oat Rpl10a Prdx1 Lmo4 Irs1 Higd1c Ndufa13 Sec61g Neat1 Atp6v0c
Rpl18a Ppic Wfdc2 Selenop Cetn2 Rpl34 Kpna2 Erln Map1lc3b Esrp1 Tst Rpl32 Lrrn3 Tpi1 Igfbp5 Ddx3y Pls3 Myl7 Cdh16 Rps14 Rpl27a Bnip3 Anxa1 Ccng1 Bmp4
Pof1b Dynlrb1 Scp2 Igfbp2 Uqcrh Rpl9 Id3 Acadm Hp Mgp Appl2 Smim14 Rps26 Zfp36l1 Aspn Cox5b Rgs2 Snx17 Atp8a1 Ptp4a1 Naxe Rpl7 Vamp8 Rpl3 Hsp90aa1
Aldoa Id2 Eef1a1 H2bc4 Ogn Slc15a2 Lamp2 Nupr1 Clic6 Rps28 Tmem176b S100a11 Rai14 Rbbp7 Mrpl39 Romo1 Rps9 Rplp0 Gstm5 Polr2k Smim15 Laptm4a Pgrmc1 Atp1b1 Maf
Gpx8 Krt19 Anxa3 Emb Sftpd Atp6v1f Gsto1 Sema3c Fhl1 Srsf5 Maob Ndufa3 Pebp1 Ndufa7 Ero1a Gas5 Npm1 Tvp23b Krt18 Arl5a Cox6a1 Rpl12 Rps27a Ndufv3 Rps23
S100a6 Pon1 Sdf2 Cd24a Dynlrb2 Sh3bgrl Tceal9 Malat1 Hadh Itm2b Slc36a2 Dpt Apoe Sftpa1 Rpl15 Isca1 Rpl7a Swi5 Ugt1a10 Gsta4 Dlk1 Morf4l2 Mpzl2 Rpl17 Bnip3l
Naxd Ndufs5 Sat1 Rplp1 Rpl13 Fdx1 Cd9 Pygl Mal2 Rps29 Dstn Cdkn1c Rarres2 Tpt1 Acaa2 Meg3 Ccn2 Adamts1 Gata6 Cldn10 Rpl39 Tmem212 Slit2 Dynlt3 Tbca
Cnpy2

Down-regulated or lower (287):
Slc25a5, Plvap, Abhd17c, Nckap1, Rpl22l1, Actg1, Phldb2, Eif3f, Ndufs2, Tjp1, Ramp2, Rpl11, Agrn, Clk1, Timp3, Rasl11b, Rpl22, Ndst1, Dag1, Nexn, Myl12a, Snrpd2, Gimap4, Alad, Galnt18,
Eid1, Rps19, Fkbp1a, Calm2, Eif4h, Tagln, Ier3, Gnb2, Pltp, Ptma, Tmsb4x, Vnn1, Adam9, Clic3, Cox5a, Anxa5, Enpep, Cfl1, Rpl35, Ubl3, Ano1, Hnrnpa3, Capn2, Rack1, Mtch1,
Ppp1r3b, Dbi, Flna, Col13a1, Hopx, Gadd45g, Igf2r, Fau, Ets2, Actr3, Cyc1, Gsn, Taldo1, Mki67, Ywhae, Cd34, Calm1, Tpm3, Lgi3, Nnat, Cap1, Hs2st1, Rap1b, Dpysl2, Rpl26,
Secisbp2l, Snrk, Abca3, Tspan13, Lgals1, Vdac2, Cox6c, Smc4, Frmd4a, Igfbp6, Aqp5, Hmgcs1, Wwtr1, Wdr45, Col6a3, Klf4, Slc39a8, Cox4i1, Iqgap1, Serpinh1, Myadm, Klf15, Rps12, Aplnr, Ptgr1,
Cd93, Myl6, Snx3, Eif5a, Gde1, Muc1, Pard6b, Rhob, Fnbp1l, Scnn1g, Calcrl, Cav1, Slc34a2, Lama3, Lbr, Ppp1r14c, Arpc2, Gprc5a, Tspan8, Rbp1, Pals1, Rbm45, Rbms1, Ager, Ran,
Errfi1, Azin1, Npnt, Septin4, Krt7, Csgalnact2, Itga6, Akap12, Oxct1, Postn, Ctnna1, Cdh11, Cavin2, Eef2, Prdx6, Clic5, Mest, Fbn2, Lpcat1, Vim, Snhg6, Tpm4, Vegfa, Tmsb10, Cycs,
Cnn2, NR1I4, Akap5, Fth1, Vcp, Idi1, Aqp1, Afap1l1, Ddx3x, Lrrc58, Lox, Rgcc, Txnip, Rpl19, Rps10, Ilk, Eln, Lamp1, Pcbp2, Septin7, Zfyve21, Alas2, Csrp1, Rac1, Mpc1,
Eif3k, Cdkn2b, Crip2, Lyve1, Ybx1, Rnf145, Pcna, Tgfbi, Ndnf, Eif3g, Acta2, Icam2, Nedd4, Nme2, Plpp3, Psmd8, Fstl1, Nckap5, Sparcl1, Tmem204, Rnase4, Gnai2, Pacsin2, Actb, Actn4,
Rps15, Mcl1, Tuba1b, Kras, Matn4, Col4a4, Atp6v1g1, Atp5f1b, Gpx1, Cldn5, Tinag, Tbx2, Anp32b, Icam1, Egfl6, Bri3, Bex4, Myh14, Rpl8, Ppid, Rps11, Serpinb9, Pakap, Ecscr, Ddb1,
Cdipt, Col4a1, Sptan1, Pecam1, Gng11, S100a16, Rplp2, Fbln5, Pxdn, Tkt, F2r, Mid1ip1, Epas1, Ifi30, Scn7a, Myo1c, Tns3, Myh9, Rdx, Rpl13a, Hspa8, Gja1, Srgn, Vcl, Cldn18,
Tgm2, Jun, Rpl4, Hpcal1, Mfap4, Wnk1, Scgb1a1, Hnrnpa0, Clu, Fabp5, Lmo2, H19, Rpl28, Gipc2, Emp2, Gpx3, Pdpn, Msn, Ppp1cc, Lamc1, Cct2, Cttnbp2nl, Nrp1, Col4a2, Cpm,
Phyh, ADH1A, Bex2, Krt8, Ywhab, Xist, Hsp90ab1, Atp6v0d1, Nr2f6, Sftpc, Pmp22, Kank2
